Gene set: IGH mutation (unspecified) human GSE36000 sample 2216
Species: Homo sapiens
Database: Enrichr library Gene Perturbations from GEO
Study: GSE36000
Set type: genes differentially expressed after knockdown, knockout, mutation or overexpression of the named gene
Resource: http://www.ncbi.nlm.nih.gov/geo/

Up-regulated or higher (224):
TTTY15, TMEM38B, NR4A3, FFAR1, CALHM2, LOC100289090, BCAR3, BPGM, LILRB1, POU6F1, GPM6A, SLAMF1, SPMIP4, ZNF502, RPS4Y1, RGPD2, CRYL1, MLKL, TXLNGY, TMEM255A, TCEAL4, OAS3, LOC100132884, SPHAR, METTL18,
C12orf57, IFFO2, GNG11, TM2D2, CERNA1, PLEK, GPR65, ARHGAP42, GPR146, PPBP, METTL8, TEX14, HES1, LSR, CCND1, ABHD14B, CDK5R1, HOOK1, MBIP, SMAGP, MYEF2, FGR, RBM20, LOC100506828, PTPN22,
LTB, SLC15A3, CRACR2B, CD1C, RNF141, ATP10D, LDLRAP1, DUS2, ADNP2, BTLA, EID3, SMDT1, RGPD5, WFDC21P, SGPP1, SYNGR3, APOBEC3G, TNFRSF17, SLC25A6, COBLL1, RAP1GAP2, P2RY8, ERP27, TTC9, KCNN4,
SLC25A19, NR3C2, TBC1D8, HES4, RASGRP3, CLN8, TLCD4, LOC338620, SCML1, IGK, FLNA, KISS1R, BTG3, PLEKHO1, TNNI2, EIF4B, ZNF341, SGK1, TCEAL3, GZF1, RHOBTB2, STEAP1, USP9Y, GNG8, CXCL16,
ZXDB, ZNF300, CCNYL1, RGPD1, HAR1A, RNASE6, CD180, FNDC11, SNURF, TFEC, CYTOR, C12orf60, NCR3, CRNDE, SELENOK, MED21, CDC42EP3, ZFY, DEF8, FBXL15, GPR183, ANXA4, GAPT, STRADB, SBDS,
PRR34-AS1, AIM2, LOC100507307, ERP29, SELENOM, HLA-DPA1, AMIGO2, CD48, SYBU, ABCG1, DPEP2, CFL2, SNHG14, CNFN, LOC100506948, HLX, POGLUT3, TICAM1, LZTS3, DDX3Y, PTGS1, IL6, LGMN, GABBR1, RRAGD,
ZFP30, RHOF, RPL36AL, NRARP, LOC100505564, PLGLA, IL7, FZD3, RGPD6, TMEM185B, SCO2, LOC541472, IL15, CAPN2, DEGS1, CAPG, ZNF571, HLA-DPB2, ZBTB32, CCR6, SCARNA17, HLA-DRB4, SLC22A5, DNAJB9, LOC100506589,
NAPSB, TBX21, WNT16, TNFSF9, CLLU1, LINC00852, ST3GAL5, CPEB4, ZNF569, ENC1, USP6NL, TCEAL1, PUS10, THNSL1, ABHD13, EIF1AY, KBTBD8, HEBP1, CENPV, ZNF165, BORCS7, MALT1, TNFRSF1B, NDUFV2-AS1, SLC10A3,
IGLV2-11, NSA2, ANK3, CPNE5, SCARNA2, HLA-DPB1, RNF11, IFI44L, KBTBD11, GNG7, TTC28, IFIT5, CYB5A, CNNM4, MIDEAS, IGHG3, FCER2, KDM5D, IL12A, IGLV1-36, PALM2AKAP2, CD200, ARL4C, NR4A2

Down-regulated or lower (376):
TESC, HILPDA, LOC729218, RFX7, GPR137B, LOC100510495, GPR137C, TUBA1A, NEFL, DCHS1, MDK, TUBB, CTPS2, KLRF1, TAX1BP3, MEST, BEX4, FCER1G, HMCES, MYO6, BDKRB2, SYT11, PODXL, MTA3, ACADVL,
IRAK3, RSPH1, RHEX, BEX1, ID2, ADM, SPRY2, PANTR1, HSPA1B, SLC43A3, CCL3, ID2B, H2BC8, ARL17B, NRIP1, GINS1, LINC01619, ALOX5AP, RP9, TSHZ2, H2BC4, DNMT3A, FANCI, MROCKI, AIF1,
JUN, BMPR1A, TET1, SYTL2, AEBP1, PHYHD1, CCL5, SOX11, IL1B, EGLN3, RELL1, GTF2IRD1, PLXND1, MAGED1, RUFY3, KLF4, CPXM1, TRHDE, MGC70870, C8orf82, DUSP6, LOC100505608, TTK, MCM2, TRIP13,
KIT, PFN2, CREG1, SERPINA1, LST1, NUF2, TYMS, RAD51AP1, CD274, ZNF177, DPY19L4, RCN1, CREB3L2, LOC100507100, GZMB, TGFBR3, ANKDD1A, SLC31A2, TUBG1, KIF11, MGLL, SLC35G2, GSTA4, PLBD1, NSG1,
GZMK, RB1, CHL1, HJURP, TMSB15A, CD14, WDR41, SMARCA1, YBX3, TSPO, GNLY, TRPS1, LOC100289550, RNASE2, DPY19L3, NINL, FAM171A1, ZNF880, CDK1, MGST2, CORO2B, SH3BP4, FOS, KBTBD6, TMEM263,
MAP1B, PPP1R17, LOC339975, NUDT11, TM6SF1, ACADM, CLEC2B, PDIA5, RTL6, FHL1, S100A12, SACS-AS1, BTNL9, PLEKHA7, DENND2D, FCN1, CCL4, TCF7L2, RASD1, RGS1, CCL22, VPREB3, RAB43, BEX3, CDK2AP1,
ARMCX1, TSPAN6, CST3, FAM221A, SLC16A4, RPL39L, FCGBP, AGAP4, ZNF275, FEZ1, GINS3, APOBEC3A, TNFSF8, SMAD7, FAM167A, IGHV3-48, GCNT1, LOC100131993, FAM3B, LCK, PHACTR2, PTBP2, LOC100132356, TUSC1, SHCBP1,
PRF1, PON2, CSTA, TYROBP, PXDN, PKD2, CKS2, HDGFL3, DCLK2, SLC44A5, ZWILCH, CXCL8, CCR1, C5AR1, RGCC, CRYZ, CD9, ETFDH, SAMHD1, PCLAF, CEBPB, FARP1, GSDME, SPATS2L, TSPAN13,
TCL1A, VANGL2, SATB1, CEBPD, IL17RB, GBP1, S100A9, TREM1, IFNG, APOD, PHEX, TXLNB, ITK, MYBL2, CD302, S100A10, IQGAP2, CLIC6, MYO1E, IGKV4-1, NSUN7, CTBP2, COL18A1, DMXL2, MFHAS1,
AGPAT4, CDCA7, PCDHGA4, DCAF12, MCCC1, CEP55, RRM2, ZNF101, TIMP1, IL13RA1, CHST15, HENMT1, NPTX2, MAFB, TNF, AGPAT4-IT1, MELK, KIAA1958, SLC18B1, POLQ, PLAUR, NCAPG, UCHL1, C14orf132, LOC285628,
LOC100132741, HLA-DRB3, LPIN1, FNBP1L, IGF2BP3, MCM4, ROBO1, DEFA4, IL2RA, ARHGAP12, CNN3, LAPTM4B, GPAT2, FCRL5, CDC45, RASSF6, TUBB2B, ZNF804A, RNF125, SYCP2, BIK, SYT17, CKS1B, MYADM, LINC01102,
DTL, PRTG, SBF2, CENPU, LINC00865, JAKMIP2, GOLGA6L5P, RMI2, PLEKHG4B, BUB1B, PCDHB2, ENKD1, FKBP5, VCAN, VPS13A, H2BW4P, RFC3, LYZ, TRIB2, MARCKSL1, ZAP70, CD24, ABCA6, SPIN4, NET1,
CST7, LOC100128751, TMEM117, LOC100510692, ERV3-2, CPVL, ANXA1, RUBCNL, LCT, LOC100506405, ELL3, IER3, DBN1, LOC100506130, ZWINT, LOC100506979, ZNF521, PTX3, CABLES1, CD38, MCTP2, TUBA1C, CRYM, LINC00996, ORC6,
NFE2L3, TUNAR, ARMCX2, GZMA, SENP7, NAIP, MYL6B, ITGAE, RACGAP1, PCDHB14, DUSP2, LOC283278, DDIAS, IGHV3-23, KLRK1, PDK4, CPSF1, TCEAL9, UHRF1, KLRC1, LOC100505650, PTH2R, SSBP3, TUBA1B, CITED2,
TXNDC5, TCL6, TLR2, CD300LF, IGHV1-69, NREP, S100A8, POLE2, PLAGL1, NKG7, LILRB2, MCOLN2, RBMS1, TBC1D32, CCDC112, FGF13, LOC100506098, MRPS6, CBLB, GTF2IP1, POTEM, CENPM, MBOAT2, NAP1L3, FADS3,
LOC101927027
